Organism: Homo sapiens
Source: Harmonizome dataset Tahoe Therapeutics Tahoe 100M Perturbation Atlas
Set type: drug perturbation
Association: gene-drug perturbation associations by differential expression of gene following drug perturbation
Measurement: gene expression by RNA-seq

Increased expression (100):
ARHGAP26, PDE4D, TXNRD1, TM4SF1, CYP24A1, ITGA2, IMMP2L, CRIM1, SERPINE1, PABPC1, MCL1, VMP1, ECT2, ASPH, TRIO, SMAD3, EREG, USP34, GPRC5A, KYNU, SLC35F3, SIPA1L3, NAV2, MAML3, CEMIP,
SPTBN1, EFNA5, DGKD, FAM107B, MKLN1, MSN, HERC4, RASA2, ADAM17, TBC1D8, FNDC3B, EEF2, BIRC3, NEDD4, DYNC1H1, SBF2, CD44, PLCB4, CMIP, PDE10A, ARL5B, PITPNC1, HSP90AB1, NRIP1, STC1,
ZCCHC7, VPS13C, KDM7A, AKAP13, SOD2, UACA, PGK1, RNF145, TOP1, TBC1D22A, EXOC6B, PRKDC, EIF4G2, THSD4, USP9X, CTBP2, SAMD4A, TBC1D5, SHB, FMNL2, HIPK2, BNIP3L, DUSP5, DST, UBA2,
RFX3, ATG7, KCNMA1, KIRREL3, PRELID2, SH3KBP1, TNIP1, ZFAND3, CORO1C, SDCCAG8, ATP13A3, YWHAZ, ZSWIM6, NUP58, BPTF, KRT81, ITPR2, PARD3, HECTD1, PHLDA1, SRGAP1, HMGA2, ITGB1, IPO7, ZNF146

Decreased expression (100):
FTH1, IGFBP3, TMSB10, AKAP12, HSP90B1, GAPDH, VIM, RPS19, RPS6, ACTG1, RPLP1, MT1X, NDRG1, OSMR, S100A6, LOC112694756, CD55, B2M, BASP1, RRBP1, STAT1, RPL23, PTMA, MDM2, MARCKS,
RPS2, HILPDA, LDHA, RPL26, ZMYND8, ETNK1, GBE1, TNS1, WSB1, IGFBP4, PDGFA, RPS8, NGLY1, DUSP16, RPL12, RPS12, RPS20, RPL8, HMGA1, TNS3, P4HB, AUTS2, PLSCR1, EEF1G, RPL17-C18orf32,
LIMCH1, NTN4, PNPT1, FN1, RPL23A, YBX1, VCL, SP100, EXT1, LOXL2, LGALS1, TNFRSF10D, HDGF, PNRC1, MAP3K2, ST6GAL2, CALD1, RPS21, RPL27, PPP4R3A, RSRC2, NT5C2, SET, PDIA3, ATP1B1,
C1D, SELENOS, RPL35, GNAS, NME2, RPL39, MGLL, PALLD, NACA, RPS17, NRP2, SRP54, PTPRM, RAI1, DNAJC1, RPL37A, RAB7A, COL5A2, RPL28, CCDC88A, ATP2A2, HIBADH, RAB2A, TMSB4X, RPL36

Gene list: Perindopril (erbumine)_A549
Perindopril (erbumine) perturbation in A549 cell line (Tahoe Therapeutics)
